Perturb_12509_KO_ERO1_ERP137480
Homo sapiens, Harmonizome dataset PerturbAtlas Signatures of Differentially Expressed Genes for Gene Perturbations

KO perturbation targeting ERO1 in MDA-MB-231 cell line (Study accession: ERP137480) (PerturbAtlas)

Set type: gene perturbation
Association: gene-gene perturbation associations by differential expression of gene A following perturbation of gene B
Measurement: gene expression by RNA-seq

Increased expression (100):
LOC122455342, BMP6, RMC1, GNPDA2, STAG2, RABEP1, SRR, BAG2, MYBBP1A, LNX1, IGFBP7, ATP6V1C2, PPP2R5D, DNAH11, LHFPL5, POLH, GPS2, IAH1, PLCG1, UQCC6, GPLD1, SHARPIN, NPC1, HMGA1, PIGL,
MYL5, FRMD3, ATXN7L3B, CNTD1, POLR1C, PAICS, MALSU1, ARSG, BLTP3A, PITPNA, H2BC15, FOXH1, PHF3, XRRA1, APOM, SCUBE3, TPGS2, MMP24, HRNR, NOL7, CTNS, ENO3, SIAE, NDRG4, SBF2,
AGBL5, XPO5, DCBLD2, MED12L, NAPEPLD, BBOF1, RMND5B, GRIA4, LCORL, TMEM120B, RIOX2, ZSCAN31, ANO3, HIF1A, JMJD4, OARD1, ZNHIT3, ARG2, RABL2B, C12orf76, GPANK1, KATNAL2, NDEL1, MATCAP2, ATP8B1,
RSPH9, GLOD4, RNF39, RBM39, CDC42SE1, ENG, REST, NQO2, BOP1, RANBP9, CEP76, ENTPD5, BRI3, ACADVL, KRT8, JTB, FGF5, MEA1, TCHP, SLC9C1, TUBB6, TPD52L1, MAK, PDCD4, UGDH

Decreased expression (100):
- SLITRK6 (SLIT and NTRK like family member 6)
- SLC19A1 (solute carrier family 19 member 1)
- KCTD15 (potassium channel tetramerization domain containing 15)
- FZD4 (frizzled class receptor 4)
- ACOT8 (acyl-CoA thioesterase 8)
- SLITRK5 (SLIT and NTRK like family member 5)
- PRR29 (proline rich 29)
- FARP1 (FERM, ARH/RhoGEF and pleckstrin domain protein 1)
- UBN1 (ubinuclein 1)
- GRIN2B (glutamate ionotropic receptor NMDA type subunit 2B)
- TRIM13 (tripartite motif containing 13)
- ARRDC1 (arrestin domain containing 1)
- ATG9B (autophagy related 9B)
- CCDC85B (coiled-coil domain containing 85B)
- ETAA1 (ETAA1 activator of ATR kinase)
- TNFSF15 (TNF superfamily member 15)
- PHOSPHO1 (phosphoethanolamine/phosphocholine phosphatase 1)
- STUB1 (STIP1 homology and U-box containing protein 1)
- ADAMTSL4 (ADAMTS like 4)
- TNFSF8 (TNF superfamily member 8)
- BTD (biotinidase)
- MPHOSPH8 (M-phase phosphoprotein 8)
- CIMIP2A (ciliary microtubule inner protein 2A)
- CLN5 (CLN5 lysosomal BMP synthase)
- DIMT1 (DIM1 rRNA methyltransferase and ribosome maturation factor)
- MPI (mannose phosphate isomerase)
- ADRM1 (ADRM1 26S proteasome ubiquitin receptor)
- FANCC (FA complementation group C)
- VWA2 (von Willebrand factor A domain containing 2)
- TNC (tenascin C)
- MYO16 (myosin XVI)
- CATSPER1 (cation channel sperm associated 1)
- MKLN1 (muskelin 1)
- MARCHF3 (membrane associated ring-CH-type finger 3)
- KIAA1549L (KIAA1549 like)
- STK24 (serine/threonine kinase 24)
- KDM1A (lysine demethylase 1A)
- BMP8B (bone morphogenetic protein 8b)
- B3GNT5 (UDP-GlcNAc:betaGal beta-1,3-N-acetylglucosaminyltransferase 5)
- SERAC1 (serine active site containing 1)
- DNHD1 (dynein heavy chain domain 1)
- ACSM4 (acyl-CoA synthetase medium chain family member 4)
- DIPK1B (divergent protein kinase domain 1B)
- CCNH (cyclin H)
- ERAP1 (endoplasmic reticulum aminopeptidase 1)
- PPL (periplakin)
- SVIL (supervillin)
- ITPRID1 (ITPR interacting domain containing 1)
- NTMT1 (N-terminal Xaa-Pro-Lys N-methyltransferase 1)
- CHKA (choline kinase alpha)
- SH3TC2 (SH3 domain and tetratricopeptide repeats 2)
- DNAJC24 (DnaJ heat shock protein family (Hsp40) member C24)
- CSNK1D (casein kinase 1 delta)
- ZNF37A (zinc finger protein 37A)
- SPTAN1 (spectrin alpha, non-erythrocytic 1)
- SUV39H2 (SUV39H2 histone lysine methyltransferase)
- BRAT1 (BRCA1 associated ATM activator 1)
- SAV1 (salvador family WW domain containing protein 1)
- SIK3 (SIK family kinase 3)
- RBMS1 (RNA binding motif single stranded interacting protein 1)
- CAST (calpastatin)
- CCDC69 (coiled-coil domain containing 69)
- SPINK5 (serine peptidase inhibitor Kazal type 5)
- HARS1 (histidyl-tRNA synthetase 1)
- GUCY2C (guanylate cyclase 2C)
- NEK5 (NIMA related kinase 5)
- RELL2 (RELT like 2)
- SLCO4A1 (solute carrier organic anion transporter family member 4A1)
- FAT2 (FAT atypical cadherin 2)
- NMT1 (N-myristoyltransferase 1)
- CHD1 (chromodomain helicase DNA binding protein 1)
- PLLP (plasmolipin)
- OSMR (oncostatin M receptor)
- C1QL3 (complement C1q like 3)
- PHLDA1 (pleckstrin homology like domain family A member 1)
- SLAMF8 (SLAM family member 8)
- TES (testin LIM domain protein)
- SMG6 (SMG6 nonsense mediated mRNA decay factor)
- MCC (MCC regulator of Wnt signaling pathway)
- NDFIP1 (Nedd4 family interacting protein 1)
- C11orf68 (chromosome 11 open reading frame 68)
- KCNK12 (potassium two pore domain channel subfamily K member 12)
- SLC30A8 (solute carrier family 30 member 8)
- NEDD4 (NEDD4 E3 ubiquitin protein ligase)
- GP6 (glycoprotein VI platelet)
- ZNF582 (zinc finger protein 582)
- MTO1 (mitochondrial tRNA translation optimization 1)
- COL6A2 (collagen type VI alpha 2 chain)
- IRF1 (interferon regulatory factor 1)
- PTPRC (protein tyrosine phosphatase receptor type C)
- PKD2L2 (polycystin 2 like 2, transient receptor potential cation channel)
- FAM124A (family with sequence similarity 124 member A)
- LOX (lysyl oxidase)
- SPEF2 (sperm flagellar and cilia associated 2)
- ENDOG (endonuclease G)
- PKMYT1 (protein kinase, membrane associated tyrosine/threonine 1)
- CCNI2 (cyclin I family member 2)
- SOX9 (SRY-box transcription factor 9)
- PRPF40B (pre-mRNA processing factor 40B)
- SLC25A15 (solute carrier family 25 member 15)
